STAB1
Homo sapiens, Harmonizome dataset LINCS L1000 CMAP CRISPR Knockout Consensus Signatures

stabilin 1. This gene encodes a large, transmembrane receptor protein which may function in angiogenesis, lymphocyte homing, cell adhesion, or receptor scavenging. The protein contains 7 fasciclin, 16 epidermal growth factor (EGF)-like, and 2 laminin-type EGF-like domains as well as a C-type lectin-like hyaluronan-binding Link module. The protein is primarily expressed on sinusoidal endothelial cells of liver, spleen, and lymph node. The receptor has been shown to endocytose ligands such as low density lipoprotein, Gram-positive and Gram-negative bacteria, and advanced glycosylation end products. Supporting its possible role as a scavenger receptor, the protein rapidly cycles between the plasma membrane and early endosomes. [provided by RefSeq, Jul 2008] (NCBI Entrez Gene Database, 23166)

Link: https://ncbi.nlm.nih.gov/gene/23166
Set type: gene perturbation
Association: gene-gene associations by differential expression of gene A following perturbation of gene B
Measurement: gene expression by L1000 assay

Increased expression (248):
IFI27 TENT5A CXCL10 IFI44L POLG2 IFI6 IFIT1 ISG15 SAT1 DNAJA3 KLF4 IRS2 OAS2 MARCKS TIMM9 GNAS IFIH1 AKR1B10 LAMP3 TNFSF10 MX1 LGALS3BP TSPAN8 LCP1 DKK1
HNMT TLR4 MX2 GLOD4 NPIPB3 CHGB TMEM176B CTSH DNAJC12 HAL RELB OAS1 NCF2 SPATS2L CMAHP PON3 LGALS13 HSPA2 HSD17B2 CD55 PPA1 H2BC5 GAPDH ATF3 KYNU
GTF2H2B SSX1 SPINK2 IFIT3 AFF1 LY75 COL15A1 GCH1 TMEM176A CNIH1 PLAGL1 TAGLN2 ENTPD1 CD86 JUNB ELF1 F2RL1 GM2A MXRA5 FGF13 EGR1 CD93 RPS4Y1 SLC7A7 CCNB1IP1
ATP6V1B2 CXCL13 IFI44 MAGEA4 RAB11FIP1 DAPK1 OAS3 EDN3 DUSP5 TNFRSF21 EGFL6 NCOA4 JARID2 CTSS GALC FNBP1 S100A14 PSAP IRF9 GPR37 TNFSF4 STK38L EDNRB IFIT2 CTNND1
HSPA6 A2M PCSK1 VAPB CPVL COPA FMOD NRN1 RBM47 RALB CES3 TNFAIP3 IL13RA2 ARHGAP26 LAMC2 TREM1 BCL2L13 BIRC3 LMCD1 NCKAP1L GPX2 SP110 PSEN1 TDO2 IFITM1
DEPP1 TUBB2A TPD52 OLFML2A EPB41L3 PICALM FGFR1 ETS2 DUSP10 MAGEA3 GJA1 AP1S2 CXCL11 EIF5A AKAP12 SEC31A STX12 SELL SELENOP ACTR10 TADA2A MPHOSPH8 MYO1D FXYD3 LAPTM4B
TNFAIP2 PAK1 SOX4 ATF7IP DEFB1 IL18 SLC15A2 PIEZO2 PLXNC1 C1QA KDR CDH17 TSPAN31 BCHE PLSCR1 MS4A6A NEAT1 TUG1 ERMP1 DNAJB1 PRAME GPATCH8 HSPA8 DPP8 EIF5
FAR2 MS4A4A KPNA4 CTTN HSP90AB1 MAN2A1 PEG3 RIOK3 SLC39A14 LSP1 TRIP12 GPX3 RNF125 GADD45B RNASE1 NEDD9 CITED2 MEN1 SST GEM BEX1 PRNP TAP2 TESC ITCH
HSPD1 SMPDL3A RNF103 DLST GASK1B HMOX1 RNASE6 HSPH1 CPE ALKBH1 RTP4 CASP10 SNHG32 KRT7 LMBRD1 PITPNB FGA TFPI2 TSPYL5 ZNHIT6 TOX3 CCR7 IKBKE EGR3 CD163
CPD ALDH1A2 REV3L TYR CNR1 CHN2 PUF60 CRABP1 YME1L1 INAVA HSP90AA1 IL32 LITAF IGF1 CSTB ACTB PPP2CB RSF1 PTGER4 OPN3 RAD23B TGM2 TRIM22

Decreased expression (249):
SIRT3, ANPEP, LTF, WNT5A, TMT1A, EFEMP1, LOX, PTK2, CD9, AK1, RPA3, ELN, CHI3L1, G0S2, AMDHD2, IFRD2, SLC6A8, SUPV3L1, ADIRF, PPBP, FGFR3, CRISP3, PFKFB3, MDK, BIN1,
ZNF423, AKR7A2, MYBL1, PPP1R3C, PRKD3, SDC1, EEF1A2, CRIP2, TMEM243, P3H2, FZD2, ASAP2, NR2F1, F3, CA12, TCL1A, RBM34, IDH2, KRT15, LCN2, ADIPOQ, NETO2, GPX1, SCD, MEIS2,
TBC1D16, PPP1R1A, FASN, FHL1, BGN, MXRA7, TMSB15A, PLK1, PRF1, TOB1, IL7R, SYNE3, ARHGEF4, MOK, LYZ, CRABP2, CBX3, CSRP2, PRKAR2B, FST, PSRC1, ADD3, CDKN2A, CAMP, H1-10,
SRGN, RUVBL1, GNG11, PLIN1, SPRY2, FBLN1, CETN2, CIAO3, NQO1, SLC4A4, BANK1, AUTS2, VPS13C, PRODH, PRDX2, CACNA2D2, PLAAT4, TPM2, VTCN1, MDFIC, CHKB, RPS6KA2, BLNK, NTRK2, ALDH4A1,
SLC2A4RG, THBS4, NSMCE4A, GNLY, EMP3, TGFBR2, HAS2, GZMB, RAD51AP1, ARHGEF12, DBN1, CDKN2C, POGLUT2, DOCK4, POLR2D, PTP4A2, IGFBP6, ALB, UAP1, SORBS1, BUB3, EHD2, KRT13, TNNI2, TCF4,
ACD, PRMT7, NRGN, SPC25, MYBL2, CDK9, DBF4, WASF1, AKT1, PSD3, PGGHG, PTMS, NUDT1, INTS1, FTO, GPSM2, ELOVL6, IQCE, RBM38, PLLP, GAS2L1, MET, ALDH1L1, TMEM106C, TK1,
MARCKSL1, KLRK1, ABCC3, ASPH, KIF20A, COXFA4L2, COL6A2, SH3BGRL3, RBBP8, RTN1, CAVIN1, RASGRP1, DCK, POLE, PKM, LYRM1, ITGB3BP, BIRC5, SELENBP1, EPHB4, HIP1, PCOLCE, PAX5, AHDC1, PAFAH1B3,
PSPH, PITX1, SNCA, NQO2, TUBB4B, CRLF1, BBOX1, MICALL2, NUP93, PIERCE1, FOXM1, BAMBI, LAMP5, DHRS3, HMGB1, ZHX2, MTRR, CDCA3, FBN2, SLC38A1, FAM149A, SMC1A, PWWP3A, HRAS, LOXL2,
TNK2, HMG20B, NAE1, SIX1, FNBP1L, PDE9A, CMTM6, TMEM41B, VEGFB, INSIG1, PDLIM7, NEK2, TECR, PCOLCE2, POLD1, FAM107A, PDGFA, DCXR, AP2S1, HBZ, PPP2R3B, KIF22, CDKN1B, PTPRCAP, NBL1,
SPA17, ATP1A2, XYLT1, CBS, ENG, MGMT, CYB561, DPP4, FHOD1, SLC3A1, LPCAT1, ST6GAL1, S100A8, PF4, MUC1, ZNF395, PIMREG, ZMIZ1, PLAAT3, CENPB, CDH3, VBP1, PPIB, ZBTB16
